Gene set: Flavokavain-B
Species: Homo sapiens
Database: Enrichr library LINCS L1000 Chem Pert Consensus Sigs
Set type: genes differentially expressed after treatment with a drug or compound
Resource: https://maayanlab.cloud/sigcom-lincs/#/Download

Up-regulated or higher (245):
NDNF, ID1, CLEC2B, ZDHHC6, GCLM, SERPINH1, CEACAM6, CXCL6, G6PD, NIT1, S100A8, CD300A, TRPS1, LAP3, BAG3, SLC38A6, FERMT1, SLC2A1, IL1R1, AIM2, IL13RA2, SLC38A2, PLVAP, ABCC1, CXCL13,
TXNRD1, ATP6V1D, CRABP2, KLF5, DNAJB1, CXCL8, PTP4A1, JAG1, PTX3, SLC38A1, NMB, ME1, RADX, HSPH1, DNAJB6, ABHD4, HSPA1A, GPX2, MSRB1, HTRA2, CD2AP, DOK5, FGG, PLAC8, RAD23B,
RNF167, GAREM1, CITED2, CCDC93, TNFRSF1A, MMP13, KYNU, CEBPG, PTBP3, LHFPL2, ORC4, LMAN2L, VEGFA, GSR, VCAM1, VAMP5, MMP10, ASNS, MDFIC, NR0B1, ACOT7, RAB32, TRIB3, MAFG, NDRG1,
PI3, RGCC, APBB2, SENP6, ANGPT1, LYPD1, EPHX1, NRCAM, CHI3L1, DUSP2, ADGRG2, CHGB, NOTCH3, STEAP1, IL2RB, ANPEP, DENND1B, HMOX1, ACSL5, RIMS3, ALOX5, ABCB6, P3H2, CHEK1, SNX7,
COXFA4L2, NKX3-1, STEAP3, GNAI1, EIF5, NDP, SERPINB4, VSIG4, KRT17, MAFB, HSPA8, AKR1C1, DHRS9, SPON1, DEFB4A, IDO1, NPC1, CTSZ, THBD, MAST3, C1QB, ABCG2, ALDH3A1, VPS72, SLC7A8,
SERPINB1, TMEM131, FZD5, GCNT3, AKR1B10, TPBG, EIF4G1, CD1B, CD52, SULT1A1, SCGN, TDP2, S100P, PELO, MALL, AKR1B1, DNASE1L3, PMAIP1, GATAD2A, SELENOP, TFDP2, TXN, AKR1C3, IMPA2, TES,
POU4F1, ACP6, SPRR2B, UGDH, CHN1, S100A9, RAP2B, KDM3A, GIMAP6, SOWAHC, HPGD, STAC, GOLT1B, SPRR3, KRT16, GCLC, CP, BLVRB, FOXG1, HPSE, CDKN1A, CALML3, VDAC1, LGALS2, MOCOS,
RIT1, TFRC, DSC2, S100A12, ADCY2, POPDC3, TXNDC9, CA12, MMP3, FOSL1, MXI1, LYPD3, CA2, DSG3, ABCC3, RARRES1, PTGS2, RBKS, CHI3L2, ACAA2, ADM, NSFL1C, DCUN1D4, CALCOCO2, MREG,
PSMF1, ITCH, CDC42, CDC42SE1, PTPN2, S100A7, AQP3, UBR5, CCN6, AKR1C2, EGLN3, DNAJB9, TBC1D31, CCL18, STK26, UCHL1, LTF, CLEC7A, CRK, NELL2, CLGN, PIR, SPR, SLPI, LAMB3,
CEMIP, EMX2, TMEM45A, ELL2, CBR3, MAN1A1, ALAS1, NQO1, RIOK3, SERPINA1, SLC7A1, ADA2, SLC7A11, LY6D, RBP4, TBL1X, TSPAN7, TM4SF1, HSPA6, SLC7A7

Down-regulated or lower (249):
PLA1A, TJP2, MFAP4, PMEL, TESC, NIPSNAP2, TRPM4, PDZRN3, SAMSN1, RGS5, TSPAN8, SFRP1, EFEMP1, MEIS1, GLT8D2, PHYH, LRRC17, GC, COXFA4, EREG, SLC2A10, EDF1, ATP5IF1, DPYSL3, TLE4,
SYNGR3, SRPX, WEE1, ITGA7, INSIG1, APOD, SH3BGRL, SPOCK1, CILP, GATM, PDE8B, RCAN1, COL15A1, DCN, STXBP2, CAPG, REEP1, CCL2, PKIG, GREM1, OXTR, WLS, ADGRG6, L1CAM, WASHC4,
MMRN1, LGALS1, CANT1, TSPAN9, MFAP5, ARHGDIB, ANO1, DES, ALDH1A2, ZDHHC11, VCAN, EFR3A, ATP8B1, NME3, PBX3, OGN, LAMB1, ARL6IP5, CLU, RAB11A, FBLN5, PTTG1, OAS3, RPS4Y1, FXYD6,
MTUS1, F2R, MGP, F3, GPD1L, TPPP3, PRC1, GREB1, TNNI1, MAP3K7CL, NDUFA1, TMEM255A, RTN2, FILIP1L, FNBP1L, FIS1, NR4A1, IKZF1, UBE2E1, TNIK, MATN2, MSMB, ARHGAP6, PEG10, PDZK1,
EGR1, CYBA, STK39, PDLIM5, SERPINA3, PFKL, LGALS3BP, ELK3, LSM7, ACTG2, ROPN1B, NR2F2, TXNIP, FAM149A, MYBPC1, OXA1L, TIMP3, TSC22D2, BACH2, RASSF2, ZNF160, ISL1, AGTR1, DDX21, GAS1,
TACSTD2, GBP1, LDB3, IRS2, ARHGEF40, PPP1R1A, SCD5, ADIPOQ, TFF1, SCGB2A2, ARHGAP29, LAMP5, ALDH1A3, THBS1, FOXF1, LMCD1, GPX1, MT1E, PDLIM3, SCUBE2, PLAT, AREG, CPQ, DMD, FBXW12,
CHSY1, SORBS3, FAM3C, KLF2, HMGCS1, IGSF3, STAT1, ATG3, VCL, C3, TMEM176B, IFI27, TNFSF10, BCHE, SORBS1, MYH11, XPNPEP1, SEMA6A, ADAMTS1, FAM216A, NT5E, METRN, S100A6, TFF3, LAMC1,
ANXA3, IFI6, ELOB, MFAP2, TMX4, ADH1B, HERC5, PHLDA1, GNAS, NDUFAF3, RAPGEF5, LGR5, NPY, CASQ2, SUCLG2, BASP1, PCTP, TKTL1, LEPR, PDGFRL, SPARC, GALNT11, POSTN, FHL1, SCGB1D2,
ATP5MC2, ADCY1, COL9A3, UBE2G2, LRIG1, MAMLD1, MGLL, ISG15, CENPU, DCLK1, KANK1, LRRN3, CSRP2, LUM, CALD1, BTBD1, ALCAM, EEF1A2, LAMA2, CD81, RPS6KA5, GPX4, ACSL1, FXYD3, GAD1,
SPARCL1, NGRN, PTCH1, JCHAIN, IGF2BP3, MITF, C2CD5, VIM, CNN1, GNG11, GADD45B, LDHB, GPRC5B, EFNB2, ABAT, STMN1, NID2, GOLGA8H, CFH, IFIT1, ELOVL2, MX1, SOX11, DEGS1
